# CPC017 MCF7 24H-kb-r7943 mesylate-10.0

Organism: Homo sapiens
Source: Enrichr library LINCS L1000 Chem Pert
Set type: genes differentially expressed after treatment with a drug or compound
Resource: https://clue.io/

Up-regulated or higher (45):
- GMNN (geminin DNA replication inhibitor)
- ABL1 (ABL proto-oncogene 1, non-receptor tyrosine kinase)
- IQGAP1 (IQ motif containing GTPase activating protein 1)
- ZSCAN5A (zinc finger and SCAN domain containing 5A)
- CBFA2T2 (CBFA2/RUNX1 partner transcriptional co-repressor 2)
- NAXD (NAD(P)HX dehydratase)
- NOTCH1 (notch receptor 1)
- ARHGAP11A (Rho GTPase activating protein 11A)
- BHLHE40 (basic helix-loop-helix family member e40)
- ZWINT (ZW10 interacting kinetochore protein)
- DSG2 (desmoglein 2)
- CLTA (clathrin light chain A)
- CCL18 (C-C motif chemokine ligand 18)
- BATF (basic leucine zipper ATF-like transcription factor)
- GYS1 (glycogen synthase 1)
- UTP14A (UTP14A small subunit processome component)
- CLN5 (CLN5 lysosomal BMP synthase)
- STK10 (serine/threonine kinase 10)
- ARID5B (AT-rich interaction domain 5B)
- ATP2B1 (ATPase plasma membrane Ca2+ transporting 1)
- ADH5 (alcohol dehydrogenase 5 (class III), chi polypeptide)
- ASIC2 (acid sensing ion channel subunit 2)
- CALCRL (calcitonin receptor like receptor)
- TMEM230 (transmembrane protein 230)
- GPD2 (glycerol-3-phosphate dehydrogenase 2)
- CDC40 (cell division cycle 40)
- CACYBP (calcyclin binding protein)
- APOE (apolipoprotein E)
- GHR (growth hormone receptor)
- PPIL2 (peptidylprolyl isomerase like 2)
- B4GALT4 (beta-1,4-galactosyltransferase 4)
- CHMP1B (charged multivesicular body protein 1B)
- HLA-DRA (major histocompatibility complex, class II, DR alpha)
- ARHGAP28 (Rho GTPase activating protein 28)
- NVL (nuclear VCP like)
- AKR1C3 (aldo-keto reductase family 1 member C3)
- CD3E (CD3 epsilon subunit of T-cell receptor complex)
- CA12 (carbonic anhydrase 12)
- GNB5 (G protein subunit beta 5)
- AMACR (alpha-methylacyl-CoA racemase)
- CDC20 (cell division cycle 20)
- APMAP (adipocyte plasma membrane associated protein)
- CHRDL1 (chordin like 1)
- HTR5A (5-hydroxytryptamine receptor 5A)
- ADCY2 (adenylate cyclase 2)

Down-regulated or lower (9):
- AMD1 (adenosylmethionine decarboxylase 1)
- ECEL1 (endothelin converting enzyme like 1)
- GABRP (gamma-aminobutyric acid type A receptor subunit pi)
- KRTAP9-9 (keratin associated protein 9-9)
- PDE4DIP (phosphodiesterase 4D interacting protein)
- SYNRG (synergin gamma)
- WASF3 (WASP family member 3)
- ZSCAN12 (zinc finger and SCAN domain containing 12)
- ZSCAN16 (zinc finger and SCAN domain containing 16)
